Set: CPC006 MCF7 6H-pp-30-11.1
Species: Homo sapiens
Database: Enrichr library LINCS L1000 Chem Pert
Set type: genes differentially expressed after treatment with a drug or compound
Resource: https://clue.io/

Up-regulated or higher (49):
ABI2, ADARB1, ADD3, AGK, AKAP13, ALG8, AMDHD2, APAF1, APEH, ASCL1, ATP2A3, BIRC2, CACNA1G, CAPN1, CAPN10, CAPN3, CASKIN2, CCDC144A, CCNA2, CD3E, CDC42EP1, CDC5L, CENPN, CEP76, CLASP2,
CLEC4A, CNOT1, COPZ1, CRELD2, DACT1, DECR2, DUSP7, DYNC1LI2, ELP4, FBXO11, FCN1, FRS2, GGCX, GPER1, GRK6, ITGA7, JAG2, KDSR, LYRM1, NR3C1, PLS1, PRPF18, PSPH, SPICE1

Down-regulated or lower (58):
- ABHD2 (abhydrolase domain containing 2, acylglycerol lipase)
- AIP (AHR interacting HSP90 co-chaperone)
- AJAP1 (adherens junctions associated protein 1)
- AKR1C1 (aldo-keto reductase family 1 member C1)
- ARFIP1 (ARF interacting protein 1)
- ARPC5 (actin related protein 2/3 complex subunit 5)
- ASGR1 (asialoglycoprotein receptor 1)
- ATP2B1 (ATPase plasma membrane Ca2+ transporting 1)
- BABAM2 (BRISC and BRCA1 A complex member 2)
- BATF (basic leucine zipper ATF-like transcription factor)
- BLTP2 (bridge-like lipid transfer protein family member 2)
- BSPRY (B-box and SPRY domain containing)
- BZW1 (basic leucine zipper and W2 domains 1)
- C3 (complement C3)
- CALML5 (calmodulin like 5)
- CAMK2A (calcium/calmodulin dependent protein kinase II alpha)
- CD55 (CD55 molecule (Cromer blood group))
- CDK10 (cyclin dependent kinase 10)
- COBLL1 (cordon-bleu WH2 repeat protein like 1)
- CPNE6 (copine 6)
- CROCC (ciliary rootlet coiled-coil, rootletin)
- CRYZL1 (crystallin zeta like 1)
- CYLD (CYLD lysine 63 deubiquitinase)
- DPP6 (dipeptidyl peptidase like 6)
- EED (embryonic ectoderm development)
- EGFL6 (EGF like domain multiple 6)
- EPB41L1 (erythrocyte membrane protein band 4.1 like 1)
- ETV3 (ETS variant transcription factor 3)
- EXOSC2 (exosome component 2)
- EXOSC4 (exosome component 4)
- EXTL3 (exostosin like glycosyltransferase 3)
- F8 (coagulation factor VIII)
- FKBP4 (FKBP prolyl isomerase 4)
- FNBP1 (formin binding protein 1)
- FOXO1 (forkhead box O1)
- GABRQ (gamma-aminobutyric acid type A receptor subunit theta)
- GRAMD4 (GRAM domain containing 4)
- HLA-B (major histocompatibility complex, class I, B)
- HOXA10 (homeobox A10)
- HS3ST1 (heparan sulfate-glucosamine 3-sulfotransferase 1)
- HSF1 (heat shock transcription factor 1)
- IARS2 (isoleucyl-tRNA synthetase 2, mitochondrial)
- KLHL21 (kelch like family member 21)
- KXD1 (KxDL motif containing 1)
- LPGAT1 (lysophosphatidylglycerol acyltransferase 1)
- MICALL1 (MICAL like 1)
- MRPL19 (mitochondrial ribosomal protein L19)
- NFE2L2 (NFE2 like bZIP transcription factor 2)
- NIPSNAP2 (nipsnap homolog 2)
- NPC1 (NPC intracellular cholesterol transporter 1)
- NUSAP1 (nucleolar and spindle associated protein 1)
- PRR15L (proline rich 15 like)
- RFC2 (replication factor C subunit 2)
- SESN1 (sestrin 1)
- SLC19A4P (solute carrier family 19 member 4, pseudogene)
- SPEN (spen family transcriptional repressor)
- TUBB6 (tubulin beta 6 class V)
- URI1 (URI1 prefoldin like chaperone)
